Gene list: CXCL3
Species: Homo sapiens
Database: Harmonizome dataset LINCS L1000 CMAP CRISPR Knockout Consensus Signatures
Description: chemokine (C-X-C motif) ligand 3. This antimicrobial gene encodes a member of the CXC subfamily of chemokines. The encoded protein is a secreted growth factor that signals through the G-protein coupled receptor, CXC receptor 2. This protein plays a role in inflammation and as a chemoattractant for neutrophils. [provided by RefSeq, Sep 2014] (NCBI Entrez Gene Database, 2921)
Link: https://ncbi.nlm.nih.gov/gene/2921
Set type: gene perturbation
Association: gene-gene associations by differential expression of gene A following perturbation of gene B
Measurement: gene expression by L1000 assay

Increased expression (250):
RPS4Y1, LCN2, IGFBP2, SPON1, SCNN1A, FUT1, ACAT2, ARID4A, DCXR, CASP10, NMU, RRAGA, OLFM4, LSM5, LDOC1, BIRC5, ESR1, CDC20, FASN, WT1, XPO7, CDCA3, DIPK1A, ALDH3A2, EMP2,
SHB, NPTX2, KLK10, SLC2A4RG, DHCR24, ALCAM, EPHX1, NSG1, UNC13B, P3H2, PIMREG, CCR2, SLC47A1, MSLN, POLR2L, KLK8, HTRA1, ZDHHC4, MDFIC, DEGS1, HADHA, ITGA4, KLK7, PNMA8A, CNPY3,
DLK1, DNTT, TUBA1A, EIF1AY, DLGAP5, LSM2, IMPA2, CD320, ARG2, KLK6, NCAPD2, RNF144A, FCGBP, RIPK4, NXN, ELF3, COPS7A, HMGB3, DEFB1, KLK5, MYO5C, LEFTY1, HOXD1, SDC1, ARSL,
EPN2, RNASE6, MYH10, RPS6KA2, CIAO3, SLC3A1, BCAT2, CHKB, LGR4, CLCA1, RCN2, ERLIN2, HYOU1, CASP1, AKR7A2, PRKD1, NR2F1, MYO1D, MUC16, PRUNE2, KIF20A, SPC25, RNF167, ITM2C, CD200,
TMEM106C, GLO1, POLE2, NVL, STUB1, DPYD, PCSK1N, LTA4H, CFI, LAPTM4B, TRIM28, REG1B, EPHB2, DHCR7, PAFAH1B3, RXYLT1, ZSCAN31, TSPAN12, MMP3, KLK11, B3GNT1, PLAT, POLD2, RAPSN, PXDN,
CLEC11A, B9D1, RAB40B, TRMT5, NT5DC2, S100A8, ECI2, RETREG1, H1-10, CACNA2D2, GPSM2, VTCN1, H2AX, FKBP9, IFT57, CCNF, PCK1, MKKS, VANGL1, REG3A, FADS1, NREP, KCTD12, ARL3, FOXM1,
FJX1, FGFR3, GNAO1, IDH2, TLN1, TCF21, ASRGL1, HMGCR, WFDC2, KLHL23, C1QBP, PTPRD, RNASEH2A, ZNF329, BBOX1, ALDH4A1, CD9, ST18, SLC35E2B, MMP10, GET3, GUCY1B1, DPYSL2, IFITM3, NPR1,
CIT, ERG28, COL4A6, CEBPD, GATA6, ZSCAN18, OGDH, GSTA4, AKR1B1, ELP5, TST, FAM171A1, ALDOC, PRPF4, ATP10B, IPO13, GREB1, DENND2B, PSMB6, LGALS13, ZDHHC14, APIP, STOML2, EMX2, ADGRG6,
BCHE, L1TD1, MTRR, NDUFA9, MYCL, LST1, TM7SF2, FCER1A, LPCAT1, CALM3, AURKB, CAD, CD300A, INSIG1, ITGAE, CBS, KLHDC3, CETN2, HMGCS1, CLDN3, RPIA, UROS, APMAP, AP2S1, TTC19,
ASH2L, DOK5, MLF1, FABP6, ADORA2B, TNS1, TMEM14B, NYNRIN, CDC42BPB, DIRAS3, ZNF274, TBC1D16, PLK1, FOXA2, MSMO1, MATN2, DDAH1, HMMR, GSTM3, NHS, NUCKS1, IL1R1, PCYOX1, ARMCX1, NOX1

Decreased expression (250):
IFI27, S100P, LTF, IFI44L, SAT1, HSPA1A, DKK1, ISG15, POSTN, DNAJA3, KRT17, IGF2BP3, NEAT1, ADM, IFIT1, FXYD3, IRS2, OAS1, FN1, CDKN1A, TNFSF10, IL1RN, MYBPC1, IFI6, MX1,
SSBP2, FKBP11, KRT7, DUSP5, IFIT3, RELB, XIC, HK2, AKAP8, PARP12, TENT5A, HMOX1, CXCL8, RTN2, CXCL13, LYST, GPRC5A, AIM2, GOLGA8A, FOXO1, SERPINB2, GALNT12, TYMP, RRAGD, IKBKE,
OAS2, TGFBI, NUDT9, RND3, G0S2, HMGCS2, HSD17B2, AKAP12, FABP4, TIPARP, ISG20, IFI44, NFATC3, CDK17, ATF3, IER5, MAP4K4, NAMPT, XAF1, SPATS2L, KRT19, SWAP70, SLC2A10, PAX5, ANXA5,
PHF11, HSPB8, BST2, DDIT3, RHOF, RGS13, ABHD3, DNAJC2, MS4A1, RAB9A, ZNF281, LY75, FNDC3B, HERPUD1, MIR22HG, MX2, PSMD4, IFIT2, TCN1, ARAP2, GREM1, DOCK9, GADD45A, CHI3L2, RALB,
RSRC2, BIRC3, P4HA2, SNAI2, GALNT7, IRF7, TTN, MT1M, DNAJB2, LEF1, HSPA6, CCN3, NTRK2, ANXA10, CD59, LUM, RASGRP3, ELF1, MITF, MAGEA3, TBX3, TLK2, ID1, IGF1R, CAPN3,
GABARAPL1, FHL2, ADAM8, COL5A2, TNFAIP2, IFIH1, SLC3A2, EIF2S3, KYNU, TSPAN1, LAMC2, INHBA, OASL, KLF9, PFKP, OFD1, STK26, CCNG2, GLRX, PDE4DIP, ADRB2, FGF13, SAMD9, CTSA, TAP1,
SERPINE1, SOD2, COQ10B, SCGB2A2, HSPH1, MAFF, PLK2, RBM34, MAN1C1, RHOBTB3, VAMP1, PPARG, RNF128, GCH1, ABCG1, CEACAM6, ASAP1, COL15A1, IL32, SEMA6A, PMAIP1, TM4SF1, LYPD3, OAS3, EMP1,
PAN2, SNAP23, H2BC5, DUSP10, MAF, KRT5, IL6, HECA, EGFL6, UPF3B, CHN1, REL, COCH, RNF13, TUFT1, RSAD2, CYP1B1, NFKBIA, SLC16A6, SERPINA3, KRT6A, SP100, STAT6, HOMER1, NPL,
SERTAD2, MYC, HERC5, MAP1LC3B, SPIB, ASNS, MKNK2, SQSTM1, CFD, PIP, ZBTB35, CRYAB, LGALS3BP, CNTN1, F5, GPM6B, CD40, ZCCHC2, PPFIBP2, ACSL1, STAT1, MVP, EGR1, DDX21, MLLT11,
ERBIN, TGM2, BRPF1, HERC6, LRRFIP1, SERPINB5, ALDH1A3, MT1G, ANKRD28, DCLRE1C, ACTA1, CNR1, CSRP3, PNISR, RASA4, FMOD, CCR7, PKIA, SLC35G2, SPRR3, LHFPL2, SOX9, HTATIP2, PRSS23, PMP22
